# Rucaparib (phosphate)_LS 180

Organism: Homo sapiens
Source: Harmonizome dataset Tahoe Therapeutics Tahoe 100M Perturbation Atlas
Set type: drug perturbation
Association: gene-drug perturbation associations by differential expression of gene following drug perturbation
Measurement: gene expression by RNA-seq

Rucaparib (phosphate) perturbation in LS 180 cell line (Tahoe Therapeutics)

Increased expression (100):
- FAT1 (FAT atypical cadherin 1)
- MUC6 (mucin 6, oligomeric mucus/gel-forming (gene/pseudogene))
- FTH1 (ferritin heavy chain 1)
- CEMIP (cell migration inducing hyaluronidase 1)
- NDRG1 (N-myc downstream regulated 1)
- GPRC5A (G protein-coupled receptor class C group 5 member A)
- VEGFA (vascular endothelial growth factor A)
- TNS4 (tensin 4)
- ANXA2 (annexin A2)
- PABPC1 (poly(A) binding protein cytoplasmic 1)
- HSP90B1 (heat shock protein 90 beta family member 1)
- FLNB (filamin B)
- FAM13A (family with sequence similarity 13 member A)
- ITGA6 (integrin subunit alpha 6)
- MUC5AC (mucin 5AC, oligomeric mucus/gel-forming)
- TNFRSF10B (TNF receptor superfamily member 10b)
- SPTBN1 (spectrin beta, non-erythrocytic 1)
- DSCAM (DS cell adhesion molecule)
- EIF4G2 (eukaryotic translation initiation factor 4 gamma 2)
- ZNF292 (zinc finger protein 292)
- EEF2 (eukaryotic translation elongation factor 2)
- AHNAK (AHNAK nucleoprotein)
- TXNIP (thioredoxin interacting protein)
- P4HA1 (prolyl 4-hydroxylase subunit alpha 1)
- DSPP (dentin sialophosphoprotein)
- LPP (LIM domain containing preferred translocation partner in lipoma)
- PDIA4 (protein disulfide isomerase family A member 4)
- SLC2A1 (solute carrier family 2 member 1)
- KRT8 (keratin 8)
- ASPH (aspartate beta-hydroxylase)
- UBA6 (ubiquitin like modifier activating enzyme 6)
- EEF1A1 (eukaryotic translation elongation factor 1 alpha 1)
- MACF1 (microtubule actin crosslinking factor 1)
- MED13L (mediator complex subunit 13L)
- FHIP1A (FHF complex subunit HOOK interacting protein 1A)
- PRELID2 (PRELI domain containing 2)
- SRRM2 (serine/arginine repetitive matrix 2)
- FNDC3B (fibronectin type III domain containing 3B)
- RBPJ (recombination signal binding protein for immunoglobulin kappa J region)
- ABHD2 (abhydrolase domain containing 2, acylglycerol lipase)
- CALB1 (calbindin 1)
- AGAP1 (ArfGAP with GTPase domain, ankyrin repeat and PH domain 1)
- KMT2E (lysine methyltransferase 2E (inactive))
- PPARG (peroxisome proliferator activated receptor gamma)
- EREG (epiregulin)
- TMSB4X (thymosin beta 4 X-linked)
- ARHGAP26 (Rho GTPase activating protein 26)
- ARHGAP32 (Rho GTPase activating protein 32)
- TPM3 (tropomyosin 3)
- RREB1 (ras responsive element binding protein 1)
- CD46 (CD46 molecule)
- PTBP3 (polypyrimidine tract binding protein 3)
- PPP2R2A (protein phosphatase 2 regulatory subunit Balpha)
- GBE1 (1,4-alpha-glucan branching enzyme 1)
- UBE2H (ubiquitin conjugating enzyme E2 H)
- PTEN (phosphatase and tensin homolog)
- MGAT5 (alpha-1,6-mannosylglycoprotein 6-beta-N-acetylglucosaminyltransferase)
- CALR (calreticulin)
- PHLDA1 (pleckstrin homology like domain family A member 1)
- ENO1 (enolase 1)
- BIRC6 (baculoviral IAP repeat containing 6)
- AREG (amphiregulin)
- LRBA (LPS responsive beige-like anchor protein)
- NALF1 (NALCN channel auxiliary factor 1)
- GOLGA4 (golgin A4)
- EHF (ETS homologous factor)
- GMDS (GDP-mannose 4,6-dehydratase)
- ITPRID2 (ITPR interacting domain containing 2)
- PSD3 (pleckstrin and Sec7 domain containing 3)
- ATXN1 (ataxin 1)
- MYH9 (myosin heavy chain 9)
- HSP90AB1 (heat shock protein 90 alpha family class B member 1)
- HNRNPA2B1 (heterogeneous nuclear ribonucleoprotein A2/B1)
- MDM2 (MDM2 proto-oncogene)
- ESYT2 (extended synaptotagmin 2)
- EPS8 (EGFR pathway substrate 8, signaling adaptor)
- SBF2 (SET binding factor 2)
- FBXW7 (F-box and WD repeat domain containing 7)
- SETD5 (SET domain containing 5)
- WAC (WW domain containing adaptor with coiled-coil)
- PARD3 (par-3 family cell polarity regulator)
- CCNY (cyclin Y)
- RPS12 (ribosomal protein S12)
- CDH17 (cadherin 17)
- SLC7A11 (solute carrier family 7 member 11)
- TIPARP (TCDD inducible poly(ADP-ribose) polymerase)
- PDIA3 (protein disulfide isomerase family A member 3)
- TEAD1 (TEA domain transcription factor 1)
- GSK3B (glycogen synthase kinase 3 beta)
- EPHA2 (EPH receptor A2)
- KDM7A (lysine demethylase 7A)
- IBTK (inhibitor of Bruton tyrosine kinase)
- PLAUR (plasminogen activator, urokinase receptor)
- SHROOM3 (shroom family member 3)
- RALGPS2 (Ral GEF with PH domain and SH3 binding motif 2)
- LRRFIP1 (LRR binding FLII interacting protein 1)
- LMO7 (LIM domain 7)
- MYO5B (myosin VB)
- LRCH1 (leucine rich repeats and calponin homology domain containing 1)
- TCF7L2 (transcription factor 7 like 2)

Decreased expression (100):
- TMSB10 (thymosin beta 10)
- HSPA5 (heat shock protein family A (Hsp70) member 5)
- PTMA (prothymosin alpha)
- RPLP1 (ribosomal protein lateral stalk subunit P1)
- GAPDH (glyceraldehyde-3-phosphate dehydrogenase)
- TPT1 (tumor protein, translationally-controlled 1)
- FTL (ferritin light chain)
- RPS24 (ribosomal protein S24)
- EIF1 (eukaryotic translation initiation factor 1)
- SCD (stearoyl-CoA desaturase)
- RPL32 (ribosomal protein L32)
- GDF15 (growth differentiation factor 15)
- LOC102724023 (glutamine amidotransferase class 1 domain containing 3B)
- CD55 (CD55 molecule (Cromer blood group))
- S100A10 (S100 calcium binding protein A10)
- AGR2 (anterior gradient 2, protein disulphide isomerase family member)
- RPL31 (ribosomal protein L31)
- NPR2 (natriuretic peptide receptor 2)
- LDHA (lactate dehydrogenase A)
- CCND1 (cyclin D1)
- BTG1 (BTG anti-proliferation factor 1)
- IER3 (immediate early response 3)
- PNRC1 (proline rich nuclear receptor coactivator 1)
- RPL4 (ribosomal protein L4)
- RPL34 (ribosomal protein L34)
- RPS20 (ribosomal protein S20)
- CALM2 (calmodulin 2)
- RPS5 (ribosomal protein S5)
- ARF1 (ARF GTPase 1)
- RPL27A (ribosomal protein L27a)
- VDAC1 (voltage dependent anion channel 1)
- GNAS (GNAS complex locus)
- HNRNPAB (heterogeneous nuclear ribonucleoprotein A/B)
- RPL36A (ribosomal protein L36a)
- RPL14 (ribosomal protein L14)
- GADD45A (growth arrest and DNA damage inducible alpha)
- ST13 (ST13 Hsp70 interacting protein)
- RPS16 (ribosomal protein S16)
- RPL8 (ribosomal protein L8)
- S100A9 (S100 calcium binding protein A9)
- POF1B (POF1B actin binding protein)
- RPS21 (ribosomal protein S21)
- LMNA (lamin A/C)
- CALM1 (calmodulin 1)
- HMGB1 (high mobility group box 1)
- ISG15 (ISG15 ubiquitin like modifier)
- MYL12B (myosin light chain 12B)
- HNRNPU (heterogeneous nuclear ribonucleoprotein U)
- RESF1 (retroelement silencing factor 1)
- RPL36AL (ribosomal protein L36a like)
- RPS19 (ribosomal protein S19)
- S100P (S100 calcium binding protein P)
- RPS25 (ribosomal protein S25)
- NRN1 (neuritin 1)
- EEF1D (eukaryotic translation elongation factor 1 delta)
- RPLP0 (ribosomal protein lateral stalk subunit P0)
- BTN3A3 (butyrophilin subfamily 3 member A3)
- UBE2I (ubiquitin conjugating enzyme E2 I)
- KLK10 (kallikrein related peptidase 10)
- RRBP1 (ribosome binding protein 1)
- SOX4 (SRY-box transcription factor 4)
- HSPD1 (heat shock protein family D (Hsp60) member 1)
- EGR1 (early growth response 1)
- HNRNPH1 (heterogeneous nuclear ribonucleoprotein H1)
- PARK7 (Parkinsonism associated deglycase)
- TUBB (tubulin beta class I)
- ASTN2 (astrotactin 2)
- CHCHD2 (coiled-coil-helix-coiled-coil-helix domain containing 2)
- CBX3 (chromobox 3)
- NACA (nascent polypeptide associated complex subunit alpha)
- MYO1E (myosin IE)
- RPL39 (ribosomal protein L39)
- RPL11 (ribosomal protein L11)
- CCT4 (chaperonin containing TCP1 subunit 4)
- LYZ (lysozyme)
- TFF3 (trefoil factor 3)
- IRF2BP2 (interferon regulatory factor 2 binding protein 2)
- CCT8 (chaperonin containing TCP1 subunit 8)
- UBA52 (ubiquitin A-52 residue ribosomal protein fusion product 1)
- NPSR1 (neuropeptide S receptor 1)
- RPLP2 (ribosomal protein lateral stalk subunit P2)
- SLC25A36 (solute carrier family 25 member 36)
- MYL12A (myosin light chain 12A)
- CST3 (cystatin C)
- TAF1D (TATA-box binding protein associated factor, RNA polymerase I subunit D)
- S100A6 (S100 calcium binding protein A6)
- CA9 (carbonic anhydrase 9)
- RPL37 (ribosomal protein L37)
- MARCHF3 (membrane associated ring-CH-type finger 3)
- RPS6 (ribosomal protein S6)
- PERP (p53 apoptosis effector related to PMP22)
- RPS23 (ribosomal protein S23)
- SERF2 (small EDRK-rich factor 2)
- GNL3 (G protein nucleolar 3)
- VCL (vinculin)
- UQCRQ (ubiquinol-cytochrome c reductase complex III subunit VII)
- ALDOC (aldolase, fructose-bisphosphate C)
- ASB4 (ankyrin repeat and SOCS box containing 4)
- BZW1 (basic leucine zipper and W2 domains 1)
- PTPRK (protein tyrosine phosphatase receptor type K)
